Chd7 Spinal Cord Conditional Knockout GSE72726
Mus musculus, Enrichr library RNA-Seq Disease Gene and Drug Signatures from GEO

Study: GSE72726
Set type: genes differentially expressed between conditions of a GEO RNA-seq study
Resource: http://www.ncbi.nlm.nih.gov/geo/

Up-regulated or higher (497):
Psd, Cd99l2, Tnrc18, Atp6v0c, Tspan13, Prkar1b, Begain, Samd14, Ca10, Reep5, Uchl1, Tmem130, Ncs1, Ttyh1, Arnt2, Dpysl3, Nsg2, Ahcyl1, Gprasp2, Pld3, AC152063, mt-Atp6, Ppfia4, Ttyh3, Sfxn5,
Gabrb3, Cox8a, Ddx3y, Hspa12a, Ncald, Mmd2, Sult4a1, Rasl10b, Nnat, Dag1, Prkce, Dctn1, Cs, Nrcam, Atp1b2, Tenm4, Fgfr3, Tecr, Trak1, Aldoc, Ncan, Id2, Apoe, Nsf, Sez6l2,
Syt1, Atp5f1b, Ptms, Sparc, Tspoap1, Lrrc4b, Ncam1, Slc6a1, Rbfox3, Spon1, Podxl2, Aak1, Dclk1, Cplx2, Celsr2, Cdh13, Ap2m1, Aplp2, Ablim3, Ap2b1, Fhl1, Ube2ql1, Gm10275, Kcnip3, Crmp1,
Selenop, Camk2n1, Spin1, Zcchc12, Gsk3b, Wdr6, Spock1, Usp22, Cdk5r2, Cadps, Ptprs, Syn1, Cds2, Insig1, Hsp90ab1, Nid1, Stx1b, mt-Nd5, Maz, Slc7a5, Mt1, Uba1, Snrpn, Epb41l1, Slc24a3,
Oxct1, Dclk2, Grm5, Ntm, Gm7336, mt-Co2, Rtn3, Mgrn1, mt-Nd4, Agpat3, Cadm3, Hmgn2, Sez6, Kif5c, Ttc3, Nbea, Cdk5r1, Sv2c, Gabbr2, Emp2, Gapdh, Kidins220, Ank2, Pcdhga8, mt-Nd1,
Gng4, Dbi, Vamp1, Erdr1x, mt-Co3, Sub1, Dpp6, Arhgap36, Tsc22d1, Cntn1, Lsamp, Fbxl16, Lasp1, Celf4, Adcy1, Hspa8, Dlg4, Tshz2, Igfbp2, Calm1, Nrxn1, Kcnq2, Mapk9, Astn1, Snap91,
Agrn, Mtss2, Calm3, Slc1a3, Clstn1, Pgm2l1, Ptpn5, Traf3, Nckap1, Dzank1, Slc12a5, Ids, Nedd4, Dnm1, Errfi1, Camta1, Tmod2, Slc25a4, Rab6b, Atp6v0a1, Ntrk3, Sez6l, Pfkp, Rimklb, Atp5f1a,
Mturn, Map2, Lingo1, Ctnnd2, Serpine2, mt-Co1, Pdgfra, Cdk16, Kif21b, Zyg11b, Phf24, Atp6v0e2, Kifc2, Evl, Ppp2r2b, Pigt, Plxna1, Snhg11, Lgi2, Atp6-ps, Nrxn2, Prrt2, Mllt11, H3f3b, mt-Nd2,
Hoxb8, Fads1, Atp2b1, Arf3, Reln, Caskin1, Tdg, Tro, Ppp2r1a, Ednrb, Kif1a, Dner, Hsbp1, Grik5, Dlg2, Bltp2, Epn1, Agap2, Srgap3, Olfm1, Hk1, Pkm, Adgrl3, Arrb1, Tuba1a,
Pcsk1n, Aldoa, Fam177a, Slc4a4, Tmem178b, Adcyap1r1, Slc22a17, Ttc9b, Nap1l5, Nefm, Gm29216, Atp6v1b2, Cntnap2, Fgf1, Pip5k1c, Grin1, Ddah1, Sptan1, L1cam, Lrig1, Nop56, Ebf3, Arhgap21, Pkia, AW551984,
Prkcb, Nptxr, Gabbr1, Tmx4, Ndrg2, Stmn1, Trim9, Cmip, Atp2b2, Slc25a23, Ndn, Map6, Dnmt3a, Cplx1, Syt2, Nefl, Oga, Atp1a3, Brsk1, Vstm2l, Gstm1, Tmem181b-ps, Rnf187, Mlc1, Csdc2,
Slc6a5, Prrc2b, Camk2g, Ncdn, Slc17a6, Fxyd6, Rnf157, Dynlt1b, Shroom2, Ywhah, Acsbg1, Pcdh7, Rps2, Vcp, Prpf8, Pla2g7, Tubb2a, Ctnnb1, Lars2, Gnas, Sash1, Maged1, Gpi1, Trim44, Npdc1,
Cry2, Gpm6a, Igfbp5, Rbfox1, Flot2, mt-Nd6, Spock2, Mapk8ip1, Lgalsl, Matr3, Bend6, Cst3, Plppr3, Ctsb, Cx3cl1, Cnn3, Trank1, Slc6a9, Stmn2, Camk4, Plpp3, Wsb2, Slc6a11, Hnrnpa0, Vamp2,
Maged2, Eef1a1, Ywhab, Ntrk2, Rtn1, Sdc4, Eif2s3y, Stox2, Clstn3, Adgrb2, Ndrg4, Ppp1r9b, Cspg5, Thra, Apc, Tnik, Slc1a4, Syn2, Tmsb10, Susd4, Ywhaz, Tcf25, Cacna1a, Vwa5b2, Lsm11,
Enpp5, Fam168b, Mlf2, Adgrl1, Inpp5f, Chga, Tspyl4, Copa, Cep170b, Eef1a2, Dzip1, Bex3, Kctd12, Plekhb2, Atp1b1, Tril, Kcnip1, Glul, Zmiz1, Adgrg1, Gnao1, Nrep, Lmtk3, Pnma8b, Fgf13,
Kcnd2, Eef2, Carmil3, Capza1, Rpl4, Abat, Kif5a, Hjurp, Tln2, Thy1, Dcaf7, Reep1, Fam171b, Pygb, Tmem181a, Tubb3, Dnajc5, Mfge8, mt-Nd3, Vat1l, Rasgrf2, Per1, Ina, Lrp1, Mt2,
Rab6a, Ptprz1, Hap1, Tubb5, Gm12918, Fads2, Tmem127, Mast1, Mboat7, Glud1, Rcn2, Camk2d, Rpl29, Ahi1, Atp9a, Ywhag, Magee1, Zcchc18, Tubb2b, Sbk1, Azin1, Entpd4, Snap47, Gng3, Apc2,
Atp2a2, Dpysl5, Basp1, Rab3a, Syt13, mt-Cytb, Calm2, Deaf1, Ppp1r3c, Htra1, Hmga1b, Ly6h, Mapt, Col11a1, Psap, Disp2, Marcksl1, Pigs, Ptprg, Atp13a2, Gng2, Sncb, Cbarp, Gm45234, AI464131,
Rplp0, Ubb, Gprasp1, Ywhae, Zwint, Atp1a2, Sptbn1, Shank1, Gap43, Sparcl1, Stmn3, Rab3c, Mid1, Tspan7, Nrxn3, Gnb1, Nudt19, Aldh5a1, Actg1, Stxbp1, Sdc3, Syp, Nlgn2, Ybx1, Apba1,
Abr, Cpe, Hp1bp3, Adgrl2, Gnal, Aco2, Tuba1b, Alg2, Nsg1, Fabp7, Jph4, Slc38a3, Rps3a1, Dlgap3, Eno1, Hpca, Stum, Map1b, Clu, Camk2n2, Actr1a, Nell2

Down-regulated or lower (494):
Vxn, Dnaaf9, 5031439G07Rik, Jcad, Aacs, Abca2, Abhd4, Abl1, Ablim2, AC149090, Acly, Acsl1, Acss2, Adamts4, Add1, Adi1, Ado, Ago3, Agpat4, Agps, Alkbh5, Amd1, Ankrd28, Ankrd40, Anks1b,
Anln, Anp32b, Anxa5, Ap3m1, Apln, Aplnr, Aplp1, Apod, Aqp4, Arhgap23, Arhgef10, Arhgef2, Arpc1a, Arpc1b, Asrgl1, Atp10b, Atp6v0a2, Atp6v1g1, B3galt5, Bace1, Baz1b, Bcan, Bcas1, Bcl2l2, Bin1,
Birc2, Cacnb4, Cadm4, Cap1, Capns1, Caprin1, Cbx6, Ccnt2, Ccp110, Cd9, Cdc37l1, Cdh11, Cdk18, Cdkn1c, Cdv3, Cemip2, Cep350, Cers2, Cfl1, Chd4, Chmp5, Chn2, Chst2, Cilk1, Ckb,
Cldn11, Clk1, Clk4, Cnksr3, Cnp, Col11a2, Col1a1, Col1a2, Col3a1, Cpd, Cpox, Cryab, Csnk2a1, Csrp1, Ctnna1, Ctps1, Ctr9, Ctsa, Cxcl12, Cyp51, Nopchap1, Daam2, Dbndd2, Ddr1, Ddx3x,
Ddx5, Ddx6, Dennd5a, Desi1, Dhcr24, Dip2a, Dip2b, Dlg1, Dnajc18, Dnm2, Dock10, Dpy19l1, Dst, Dusp11, Dusp15, Dusp3, Dync1i2, Dync1li2, Dynll1, Dynll2, Dennd11, Efcab14, Efnb3, Egr1, Eif1,
Eif2s3x, Eif3a, Eif4a1, Eif5, Ell2, Elovl1, Elovl6, Elovl7, Elp6, Eml1, Endod1, Enpp2, Enpp6, Epb41l2, Epn2, Erbb3, Ermn, Ermp1, Etnk1, Evi5l, Fa2h, Fah, Fam107b, Far1, Fbxo32,
Fdps, Fem1b, Fez1, Fgfr2, Fkbp15, Fkbp1a, Fn1, Fnbp1, Fnta, Frmd4a, Fth1, Fus, Fyn, Gabarapl1, Gabra2, Gal3st1, Gas7, Gatm, Gfap, Gipc1, Gjb1, Gjc3, Gltp, Kpna2rt, Gm10359,
Gm10600, Gm12671, Gm14391, Gm14410, GM15440, Gm15459, Atp6v0c-ps2, Ndufa12-ps, Ubb-ps, Gm2163, Gm28661, Gm3375, Capza1-ps1, Gm4631, Gm4735, Gm8355, Gm8797, Golga4, Golga7, Golgb1, Gpd1, Gpr17, Gpr37, Gprc5b, Gramd2b,
Gsn, Gtf2i, H2-D1, Hba-a1, Hba-a2, Hbb-bs, Hip1r, Hmga1, Hmgcs1, Hnrnpa2b1, Hnrnpab, Hnrnph1, Hnrnpu, Hnrnpul2, Hr, Hspa5, Iars1, Id3, Idi1, Iffo1, Igf2, Il1rap, Il6st, Impact, Inf2,
Inppl1, Itch, Itpr2, Jam3, Jmy, Josd2, Kcna2, Kcnab2, Kcnj10, Kdm5c, Kif19a, Kif1b, Kif21a, Kif5b, Klhl2, Klhl5, Klhl9, Kmt5a, Kndc1, Kpnb1, Ktn1, Lamp1, Ldhb, Ldlr, Lgi3,
Lima1, Litaf, Llgl1, Aatk, Lpar1, Lrrc17, Lrrn1, Lss, Mag, Mal, Man2a2, Map4k4, Map6d1, Map7, Map7d1, Mapk3, Marcks, Mbnl2, Mbp, Mcam, Mdm4, Mia3, Mical3, Micall1, Mink1,
Mlec, Mmut, Mob3b, Mobp, Mog, Morf4l2, Mpz, Mtmr10, Mtus1, Myl6, Myrf, Nampt, Napg, Nav2, Ndrg1, Neu4, Nfasc, Nipal4, Npc1, Npc2, Npm1, Ca2, Nrdc, Nsd1, Nucleolin,
Nudt4, Olig1, Olig2, Omg, Osbpl1a, Otud7b, Pacs2, Padi2, Pank3, Papola, Parp1, Parvb, Pcyt2, Pdcd6ip, Pde4dip, Pdia3, Pdlim2, Pea15a, Peds1, Phlda1, Phldb1, Phyhipl, Picalm, Pik3r3, Plat,
Plekha1, Plekhb1, Plekhg1, Plekhh1, Pllp, Plp1, Plxnb3, Pmp22, Pnisr, Polr2a, Ppfibp1, Ppp1cb, Ppp1r16b, Ppp2r2a, Prickle1, Prkcz, Prnp, Prpf4b, Prr18, Psat1, Ptgds, Ptma, Ptn, Ptp4a1, Ptpn11,
Ptprd, Qki, Rab31, Rab8b, Rac1, Rap1a, Rap2a, Rasgef1b, Rbm5, Rcbtb1, Rdx, Rffl, Rhoa, Rhob, Rhog, Rictor, Rnd2, Rnf122, Rnf13, RP23-179K7, Rpl21, Rpl34-ps1, Rps2-ps10, Rps3a2, Rps3a3,
Rras2, Rrbp1, Rsrp1, Rtkn, Rtn4, S100b, S1pr5, Safb2, Sall1, Samd4b, Sbf1, Scarb2, Sccpdh, Scd1, Scd2, Scg5, Scn2b, Secisbp2l, Sema4d, Sema5a, Sema6a, Serf2, Serinc5, Setd7, Sfpq,
Sh3bp4, Sh3d19, Sh3gl3, Sh3glb1, Shisa4, Sirt2, Slain1, Slc12a2, Slc16a1, Slc1a1, Slc22a23, Slc38a2, Slc44a1, Slc45a3, Slc48a1, Slc6a8, Smad7, Smarca5, Smim13, Snrnp70, Snx18, Son, Sox10, Sox8, Specc1,
Srek1, Srsf5, Srsf6, Ssr3, Strn, Sypl1, Syt11, Sytl2, Tagln3, Taldo1, Tbc1d14, Tfrc, Tgoln1, Tjap1, Tjp1, Tln1, Tmbim1, Tmcc3, Tmeff2, Tmem278, Tmem33, Tmem63a, Tmem72, Tmsb4x, Tnks2,
Tnr, Tns3, Tppp, Tpt1, Tra2a, Trak2, Trf, Trim59, Trp53inp2, Tsc22d4, Fam98a, Tspan15, Tspan2, Ttll7, Ttyh2, Tubb4a, Tulp4, Tyro3, Ubc, Ubl3, Ugt8a, Uhmk1, Unc5b, Usp54, Vamp3,
Vcan, Vcp-rs, Vldlr, Vps13b, Vps37a, Wnk1, Yeats2, Ypel2, Ywhaq, Zbtb20, Zdhhc9, Zeb2, Zfp207, Zfp365, Zfp488, Zfp605, Zfp664, Zmat3, Zfp638
